THUMPD2
Homo sapiens, Harmonizome dataset CM4AI KOLF21J CRISPRi Gene Perturbation Atlas

THUMP domain containing 2.  (NCBI Entrez Gene Database, 80745)

Set type: gene perturbation
Association: gene-gene perturbation associations by differential expression of gene A following perturbation of gene B
Measurement: gene expression by RNA-seq

Increased expression (247):
LIPJ MC4R PLIN1 PPBP NXPH4 TSGA13 PCDHB1 FOXA1 SSTR1 OR2B6 CNTNAP4 UMOD NPPB ADGRE1 SPDYE6 TAS2R5 MS4A6E PIGZ ZACN TNFRSF13B GOT1L1 ASB15 SLC6A4 WDR87 AKAP14
SH2D6 DUSP10 RGPD3 FABP12 F2 MAGED4 SOWAHB C1GALT1C1L EPM2A BMP5 MYO1A CPLX1 HMX3 GMFG PTGER1 TMEM191B SKOR2 LRRC56 PAX7 SLC22A13 FETUB ASB17 TNFSF18 TGFBI OR52E8
SLC39A5 ETV2 FAM90A11 GBP6 C3AR1 YPEL4 MGAT4D KRT81 MIOX MYPN WNT16 GRAP OR7D4 CSAG2 SQOR EPOP SPMIP1 CIMIP4 DNAAF19 ANKRD42-DT PRRT1B CFAP97D2 MDFIC2 H4C14 SMIM31
TERB1 CLXN MS4A5 LTF IL6 CCDC92 TMCO2 MSX2 PTP4A1 LIX1 IL31RA ZSWIM2 CHRD MAGEB2 PCDHB12 NHLRC4 IAPP PRG3 PRG4 PNPLA1 FRK C9 CCR8 CCR3 CCR1
LSP1 PRRT4 SLC45A2 ACTL10 ITIH1 KLF2 CHI3L2 ZMYND10 TEKT2 DRD2 KCNC2 COX7B2 NT5C1A BMX KCNA2 TBC1D21 SIGLEC11 LCNL1 VAV1 EPO NUTM2D KLK14 C8orf89 TBC1D26 EBF2
TMEM31 SLC38A3 CA5A CRYBB3 CXCR6 GLOD5 C11orf16 C2orf66 KLF1 PAGE4 NPY4R GAL3ST2 CCDC27 CLEC4D DLX3 ARHGAP20 ASAP3 KRTAP19-8 RGS11 ROM1 GPBAR1 CALR3 CHTF8 PITX1 ANKRD30A
CLEC2A IRX5 PHACTR3 GPD1 RASGRF1 ITGB3 ANKRD53 ALDH8A1 RNASE6 GPT SMIM17 MB SLC17A8 SLC17A7 UTS2R MARCO DUOXA2 CACNA2D4 ZBED6 FAM151A NAT16 SCNN1B FBXO47 GJB6 LMX1A
C10orf105 GPRC5D XCR1 LRRC15 TEX35 CLEC18A TEX38 ALLC UGT2B4 TRPM5 HIPK4 ECEL1 S1PR1 ERI1 BAZ1B ARAP2 CMPK2 FBH1 C21orf58 PAQR3 UQCRQ RBM28 LPAR2 EIF2S2 USP50
GAD2 AOPEP B3GNT3 CASS4 OPTC GPANK1 GLRA1 TNFRSF25 EPPIN MAMLD1 SLC25A34 SMIM43 UBE2L5 CCNB2 OPCML LACTB2 ST6GALNAC4 ZFP28 DDX10 ZNF865 RBM42 SPATA33 NEBL LMAN2 DMAC2L
TRAPPC8 COL4A1 UMPS TEX2 ZNF22 FHL3 HLA-DPB1 RBM41 SOBP MTURN PRLR GRM2 IGFBPL1 AKAP12 PDCD10 PRUNE2 RIOK1 EPHA4 INTS6 TRMT1L NDUFAF1 SLC12A9

Decreased expression (98):
PYROXD2, NME5, PCDHA5, GET4, KLHL4, TSKS, ETNPPL, CD80, SLITRK1, KCNJ8, PLIN4, SPATA32, RIMBP2, BHLHE40, PTGER3, SERPINA5, EVI2A, H3C13, ACOT12, SGCG, CAMK1G, FAM163A, FAM216B, SLC22A25, ZBTB16,
IRF5, RPL3L, TAGLN2, TMEM64, JOSD2, MADCAM1, POLR3G, RABAC1, ACTRT3, VTI1B, ECHDC1, ZFAND2A, ZNF416, EBP, PFKFB4, UNC79, KLC3, ZNF460, ZNF71, OLFML1, SNRNP70, TNK2, PAQR7, PIAS3, TYK2,
TMEM79, NHERF2, LRPAP1, MAP3K11, ZNF875, KCNIP3, SGCE, LEFTY1, DPP3, HNF4G, ARHGAP21, EME1, VPREB3, SLC10A1, FAM177A1, P2RX5, CASR, GRID1, RACGAP1, MRPL13, CD4, EPB41L3, COL21A1, MIB1, KANTR,
NTMT2, MMD2, WASHC3, THUMPD2, IPO13, SLC2A4, FBXO15, LGALS9, APH1B, ZFAND6, XPO1, RFNG, RPS6KA1, SAMD3, SAP130, NKAP, MAP4K5, DROSHA, DGKH, XDH, C8orf88, DECR1, ZNF687
